Organism: Homo sapiens
Source: Enrichr library RNAseq Automatic GEO Signatures Human
Set type: genes differentially expressed between conditions of a GEO RNA-seq study

Up-regulated or higher (250):
AACS, ABCD3, ABHD3, ABHD4, AC240274.1, ACAA1, ACAD8, ACSF2, ACVR2A, AFF4, ALDH6A1, AMFR, AP3M2, APOLD1, AQP3, ARIH1, ARL13B, ARSD, ASMTL, ATF3, ATOSA, ATP10D, ATP6V1B2, BAIAP2, BBS7,
BCL2L11, BTG2, C1orf226, C6orf120, C6orf89, CACFD1, CALM1, CAPN5, CAPRIN2, CAPS, CASP9, CCDC39, CCS, CDKN2B, CEMIP2, CEP63, CFAP70, CLCN3, CPEB4, CRY1, CSRNP1, CTSV, CYB5D2, CYRIA, DAAM1,
DCBLD2, DELE1, DMPK, DNAJC1, DOK4, DPYSL3, DYNLT1, EFR3B, EHD4, EIF4EBP2, ELL2, ENTPD4, EPAS1, EPHX1, EPS8, ETS1, ETV5, EVI5L, FAHD2CP, FAM120AOS, FAM161B, FAM234A, FCHSD1, FGD6, FGFR1,
FGFR1OP2, FHIP1B, FYN, GALNT10, GCLC, GGNBP2, GLCCI1, GSK3B, GXYLT1, H1-0, H1-2, H2AC11, H2BC21, HAUS3, HEATR5A, HEXD, HLA-E, HMGCL, HOXA9, HYCC1, IER2, IL11RA, IMPA1, KANK2, KCNC3,
KCTD21, KIAA0513, KIDINS220, KIF13B, KIF1B, KRCC1, LEPR, LPCAT3, LRCH3, LRRFIP2, LYRM9, MANBA, MAP2, MAP2K1, MAPK8, MAPRE2, MCL1, MEGF9, METTL25B, MFSD11, MOB3B, MOSPD1, MTHFR, MVP, MYBL1,
NABP1, NBPF1, NCOA3, NEK1, NEK9, NEU1, NIT1, NMT2, NPC1, NPHP3, NPTXR, NRBP1, NRIP3, NXN, OCEL1, OGDH, PAQR3, PBXIP1, PCBP3, PCYOX1, PDPK1, PELI1, PEPD, PLAGL1, PLCD3,
PLEKHO2, PNPLA8, POLB, POR, PPFIA1, PPM1K, PPM1L, PPP1R13B, PRKCA, PSEN1, PYGB, RAB2B, RAB33B, RAB5B, RAB8B, RABGAP1, RAP2A, RBM5, RECQL, RGS2, RIC1, RNF19B, RP5-1187M17.10, RPS6KA2, RSPH3,
RSRP1, RTL5, RTN3, RYBP, SAMD8, SARAF, SDCBP, SECISBP2L, SERPINB9, SESN1, SGTB, SIRT1, SIRT2, SLC2A13, SLC35A5, SLFN5, SMIM14, SMIM29, SMPD1, SNX29, SPAG9, SPTAN1, SRGAP2B, STAT2, STK3,
STK38L, STK40, STOX1, STRIP2, STXBP1, SYAP1, TAF12, TAX1BP3, TBC1D20, TBC1D7, TBCK, TCAIM, TECPR2, TESK2, TIGD3, TIPARP, TLN2, TMEM184B, TMEM187, TP53INP1, TRAFD1, TRAK2, TRIM36, TRIM38, TRIM66,
TSC22D2, TUBB4B, TULP3, TXNIP, UBE2H, UBR3, USB1, USP11, VSIG2, VWA5A, WBP1, WDR19, WDR26, WDR44, WDR91, ZC3H6, ZCCHC24, ZER1, ZFP36, ZKSCAN2, ZMAT1, ZNF211, ZNF699, ZSWIM6, ZYG11B

Down-regulated or lower (250):
AC006116.22, ADGRG5, AEN, ALDH18A1, ALDH1B1, AMER1, ANKLE1, ANKRD13B, ANKRD55, APOBR, ARHGEF10, B3GNT7, BATF, BCL11A, BCL2, BIVM, BTK, CACNA2D3, CARD6, CCDC106, CCND2, CCR1, CCR2, CCR6, CD244,
CD72, CERKL, CHST4, CIITA, CLCF1, CLMB, CLTCL1, CMAHP, COA4, COA7, COL24A1, CSPG4, CTB-133G6.1, CXCR2, CXCR3, CXCR4, CYB561, DBN1, DDN, DENND1B, DEPTOR, DIRAS1, DLX1, DNAJC2, DNMT3A,
DPH2, DTX4, EI24, ELOVL6, EMB, EMG1, EPHA1, ETS2, FAM216A, FARSA, FBXO41, FBXO6, FOSL1, FOXJ3, FRY, FTSJ1, FUT4, GAPT, GAR1, GNA15, GPATCH4, GPR183, GPR35, GRAMD4, GRIP1,
GRWD1, GSAP, HAL, HOMER3, HPDL, HPS4, HSH2D, IFRD2, IGF2BP1, IGFBP4, IL16, IL27RA, IL31RA, IL7R, IMP4, INHBA, IRF8, ITGA4, JADE2, KCNK10, KCNK17, KCTD15, KRABD3, L3MBTL3, LGALS12,
LILRA2, LIMD2, LPCAT1, LRRC34, MARCHF9, MAST1, MCEMP1, MEIOB, METTL21A, MEX3A, MGLL, MMACHC, MPZL1, MPZL3, MRAS, MRPL3, MRTO4, MS4A7, MSANTD3, MTMR1, MYBBP1A, MYC, NAIP, NAV3, NBPF8,
NCF2, NCS1, NFATC2, NIP7, NKAPP1, NLRC3, NOD2, NOP16, NOP2, NRG4, NSMAF, P2RX5, P2RY2, PALM2AKAP2, PDP2, PES1, PFAS, PIGB, PIK3R5, PKIB, PLCB2, PLD6, PLXNB1, PLXND1, POLR1G,
PPAN, PPRC1, PRDM1, PREB, PRKACB, PRMT5, PSTPIP2, PTAFR, PTPN22, PTPN7, PUS1, RAB27A, RAB3IL1, RAB7B, RAP1GAP, RASA4, RASGRP2, REXO4, RFLNB, RGS18, RHOU, RIN1, RIPOR1, RNASE6, RNF125,
RNF43, RPL7L1, RRP1, SAMD10, SCIMP, SELPLG, SENP6, SEPHS1, SERPINB2, SERPINB8, SERPINH1, SIGLEC12, SLAMF8, SLC1A3, SLC22A16, SLC25A43, SLC28A3, SLC2A5, SLC43A3, SLC5A6, SLC7A5, SMYD5, SPECC1, ST3GAL3, ST3GAL4,
ST6GAL1, STEAP3, SUPV3L1, SURF6, SUSD1, SYNGAP1, SYNJ2, TANGO6, TBKBP1, TCF4, TFB2M, TFR2, THBD, TLCD3A, TMC8, TMEM229B, TMEM233, TMT1B, TNPO2, TNS1, TPM4, TRIM14, TRIM65, TRIP6, TRPM2,
TSR1, TTC27, TTC7A, TUBA8, TWNK, TXNDC15, USP36, WDFY1, WDR4, WDR74, WIPF1, WNT10B, WT1, XAF1, ZBTB2, ZBTB46, ZHX2, ZMYND11, ZNF114, ZNF32, ZNF395, ZNF438, ZNF532, ZNF584, ZNF692

Gene list: Inhibitor Bi 894999 Plk GSE103068 2
Study: GSE103068
